Organism: Mus musculus
Source: Enrichr library Gene Perturbations from GEO
Set type: genes differentially expressed after knockdown, knockout, mutation or overexpression of the named gene
Resource: http://www.ncbi.nlm.nih.gov/geo/

Up-regulated or higher (318):
Amhr2, Sytl2, Lcn2, Ildr2, Naxd, Tmem65, Krt79, Cyp17a1, Atp6ap1, Insl3, Eif4a2, Gpx1, Lyz2, Gbp10, Rps2, B2m, LOC630855, Glul, Ccng1, Sulf2, Cd74, Shisa5, Msantd4, Gstm1, Npc2,
Fndc3b, Hsd17b10, Sult1e1, Pawr, Abca8a, Prkab2, Cdh2, C77370, Creg1, Gstt1, Angpt2, STXBP3A, LOC100044627, C3, Rarres2, Dpep1, 1200016E24RIK, Vcam1, Dcn, Col4a1, Mmd2, Ptgr3, Inhbb, Procr, B430316J06Rik,
BC094435, Cavin2, Eef2, Igfbp5, Hmgcs2, Tapbp, Ctsd, Ech1, Scap, Arhgap42, H2-Eb1, Rpl39, Enc1, Saraf, Ssr3, Prnp, Pld3, Ces1d, Psmb9, Txnip, Igfbp6, Klk1b9, Ephx1, Efemp1, Uqcc3,
Gm5526, Ifi205, Coch, Eef1a1, Papss2, Hsd17b11, Ldhb, Calm2, Rplp1, Gabarapl1, Trp53inp1, Fads1, Smim14, H2-Q6, Gpt2, Dcaf12l1, B3galnt1, Selenop, Anxa5, AI956758, Sdc4, Sfrp4, Tmem176b, Ptgr1, AU021092,
Mbnl3, Igf1, Iigp1, Nek9, Agt, Bgn, Ms4a4d, Clec7a, Cdkn1a, Gas6, Defb19, Lgals3, Nptn, Loxl2, Tmbim1, Mpeg1, Serpinb9, Errfi1, Sytl4, H2-T23, Col18a1, Dusp6, Adipor2, Itm2c, Anxa2,
Stat1, Ptgis, Tenm4, Actg1, Aard, Krt18, Isyna1, Cd151, Itm2b, Cyp1b1, Ier3, Kctd12, Sptan1, Rnf19a, F2r, Nxf3, Aldh1a7, Ovgp1, Tmem45a, Hsd17b12, Epas1, Cldn11, Anxa1, Mdfic, Thbs1,
Cd164, Ptger2, Selenbp1, Psap, Cfh, Ddit4, Bmpr1b, Tgtp1, Mia, Fkbp9, Tanc1, Cd52, Hs6st2, Igtp, H1f2, Itgb5, H2-Q7, Rbbp7, Gsn, Trf, Cst12, Hsd17b4, Sgk1, Tnni3, Gpx3,
Asah1, Rasl11b, Crabp2, Rnf125, Naalad2, Ddb1, Akr1b7, Col4a2, Tgfbr3, Scd1, Rpl23, 6030487A22Rik, Bex3, Lmcd1, Fads2, Gstp1, Rgs2, Cyb5a, Stx7, C1s1, Ly6a, Arxes2, Carhsp1, Nfkbia, H2-T22,
H2-K1, Plod2, Gvin1, Irf1, Scd2, Col6a1, Ubb-ps, Cela3b, Krt8, Sptbn1, Mamdc2, Spp1, BC023829, AU020206, Cnmd, Fxyd1, Kazald1, Atp6v0c, Serpina3n, Ctss, Dctn6, Gatm, H2-D1, Sdc1, Pgrmc1,
Tent5c, C4b, Atp6v1d, Tjp1, Cav1, Hpgd, Vit, Gbp2b, Kcnt2, Acadvl, Bex4, Slc30a9, Laptm4a, H2-L, Ccn2, Grn, Pdp1, Clu, Spin2c, Irgm2, Gns, 5330406M23Rik, Tmbim6, Gm8225, Tmsb4x,
Nupr1, Rpl35a, Kctd14, Myl6, Spint2, Msmo1, 3930401B19Rik, 9530006C21Rik, Ano1, Fabp3, Dag1, Acsbg1, Man2a1, Amy1, Htra1, Gstm2, E430024C06RIK, Gnai1, Alad, Tshz1, Ccnd2, H2-Aa, Mgp, P4hb, Ctsl,
Cst3, Synpo, Serpinb6b, Ptgds, Fam162a, Heph, Pdgfc, Vim, Vnn1, H2-Ab1, Foxl2os, Ca12, Hexa, Flna, Serping1, Emb, Adamts20, Rpl31-ps12, Penk, Cd34, Lama2, Pbxip1, Fos, Fst, Picalm,
Crip1, Serpine2, Ctsz, Malat1, Fgl2, Serpinb6a, Timp2, Fmnl2, Lifr, Egr1, Serpina3g, Dennd5a, Cox6c, Lyz1, Rps6-ps4, Ifi47, Spon1, Tgoln1

Down-regulated or lower (282):
1200015M12Rik 4921524J17Rik 6720475J19Rik Abcb1b Abhd4 Acadsb Acat1 Actr3b Adcyap1 Adh1 Aebp1 Aifm1 Akr1c13 Akr1c14 Akr1cl Ankrd63 Anp32b Apoa4 Apoe Arglu1 Arrdc3 Atp5f1b Atp5f1c Atp5pb Atp5pd
Atp5pf Bcl2l10 Blmh Bms1 Bnip3 Btg1 C1qbp C87977 Ca3 Cacybp Cat Cct2 Cct5 Cct6a Cct7 Cd1d1 Cdc123 Cfdp1 Cited2 Clint1 Cnbp Cnn3 Col3a1 Comp Cox4i1
Cox5a Cped1 Cpxm2 Csprs Csrp2 Ctps1 Cyc1 Cyp11a1 Cyp19a1 Dbt Dhx15 E330037M01Rik Efhd1 Eif3e Eif3f Eif3i Elobl Emp3 Eno1b Etfa Ewsr1 Fat1 Fdx1 Fdxr Fh1
Fhip2b Fkbp3 Fosl2 Fstl1 Ggh Glrx5 Gm10268 Gm10335 Gm10709 Gm11847 Gm12508 Gm13430 GM20253 Gm2710 Gm3373 GM3601 Gm4076 Gpam Gpr155 Grem2 Grhpr H2az1 H3f5 Hacd3 Hadh
Hao2 Hax1 Hint1 Hmgb1 Hmgn2-ps1 Hnrnpa2b1 Hnrnpab Hnrnpu Hoxd3os1 Hsd3b1 Hsp90aa1 Hsp90ab1 Hspa5 Hspa8 Hspd1 Hspe1 Hsph1 Hycc1 Idh1 Ifi27 Igfbp4 Igh-VJ558 Igkv6-23 Inha Islr
Itm2a Ivns1abp Kpna2 Krtcap2 Ldha Lgals1 Lhcgr LHFP LOC100503055 LOC100503611 LOC100503721 LOC100504949 LOC100505088 Lrat Lum Manf Map1lc3a Marcks Mdh1 Mdh2 Mdk Mgarp Mgat4b Mgst2 Micos10
Mmadhc Mmp2 Pfn2 Mt1 Mt2 Naca Nap1l5 Ndrg2 Ndufa12 Ndufa2 Ndufa5 Ndufa6 Ndufb3 Ndufc1 Ndufs2 Ndufs3 Ndufs6 Ndufs7 Nhp2 Nlrp14 Nme2 Nmt2 Npm1 Nr5a2 Nrep
Nrn1 Nudc Oas1d Oog1 Id3 Park7 Pcna Pcyox1 Pdcd5 Pdlim4 Pebp1 Pgd Pgk1 Pkp4 Plin2 Plpp3 Polr2b Prdx2 Prkar2b Prmt1 Prss35 Prxl2b Psmb5 Ptma Ptp4a2
Ran Ranbp1 Rbmxl1 Rdx Rmnd5b Rnaseh2a Rnaset2b Rnd2 Romo1 Rpa1 Rpl11 Rpl13 Rpl13a Rpl14 Rpl14-ps1 Rpl17 Rpl17-ps10 Rpl18a Rpl22 Rpl23a Rpl27 Rpl36 Rpl36al Rpl38 Rpl4
Rpl6 Rpl7 Rpl7a Rpl8 Rplp0 Rplp2 Rps12 Rps15a Rps18-ps6 Rps23 Rps27rt Rps28 Rps29 Rps7 Rrs1 Sbsn Scpep1 Sdhb Sem1 Serpinb1a Set Slc26a7 Smarca1 Snrpd2 Snrpe
Snrpf Snrpg Sparcl1 Spcs3 Srbd1 Srsf1 Star Suclg1 Sumo2 Tagln Taldo1 Me1 Tcp1 Thbs4 Thoc2 Timm17b Tkt Tma7 Tmem178 Tmem86a Tpi1 Tuba1b Tusc1 Uba52 Uqcr11
Uqcrb Uqcrc2 Uqcrfs1 Vdac3 Wdr3 Wnt4 Ypel2

Set: Fshr KO mouse GSE4323 sample 2734
Study: GSE4323
